Set: Akt2 knockout mouse GSE19079 sample 1983
Species: Mus musculus
Database: Enrichr library Gene Perturbations from GEO
Study: GSE19079
Set type: genes differentially expressed after knockdown, knockout, mutation or overexpression of the named gene
Resource: http://www.ncbi.nlm.nih.gov/geo/

Up-regulated or higher (368):
2310022B05Rik, 6720475J19Rik, Abcc9, Acaa2, Acad11, Acadl, Acadm, Acads, Acadvl, Acat1, Aco2, Acsl1, Actb, Actn2, Acyp2, Akr1b1, Alas1, Aldoa, Alpk2, Ank, Ankrd23, Antxr2, Apobec2, Art3, Asb2,
Atp1a1, Atp5f1a, Atp5f1c, Atp5f1d, Atp5f1e, Atp5me, Atp5mk, Atp5pb, Atp5pd, Atp5pf, Atp5po, Atp6ap1, B230337E12Rik, B2m, Bckdha, Bckdhb, Bdh1, Blvrb, Ca14, Casq2, Cat, Cd59a, Cdh2, Chchd2, Chordc1,
Ckmt2, Clasp1, Clic4, Clu, Cmya5, Col3a1, Col4a1, Col4a2, Comt, Cope, Coq7, Coq8a, Coq9, Cox4i1, Cox5a, Cox6a1, Cox6a2, Cpt2, Creg1, Crip2, Cryab, Cs, Csrp3, Cst3, Scp2,
Ctnna1, Dag1, Dbi, Dctn6, Decr1, Dlat, Dmpk, Dnajb1, Dsp, Dusp1, Dynll2, Dynlrb1, Dynlt1a, Ech1, Eci1, Eef1a1, Eef1a2, Egln3, Eif1, Eif4a2, Eno3, Ephx2, Erdr1x, Etfa, Etfb,
Etfdh, Fabp3, Fabp4, Fam174b, Fblim1, Fgf1, Fh1, Fhl2, Fhod3, Fitm1, Fitm2, Fkbp3, Fkbp4, Fth1, Fxyd1, G0s2, Gapdh, Gatd3a, Gja1, Cycs, Gm13430, Gm16374, GM19558, Gm5805, Gm9790,
Gnas, Got2, Gpam, Gsta4, Gstk1, Gstm2, Gstm5, Gstp1, H2ac18, H2bc13, H2bc4, H3f5, Hadh, Hadha, Hadhb, Hba-a2, Hcfc1r1, Hdlbp, Hhatl, Hibadh, Higd2a, Hk2, Hnrnpab, Hopx, Hrc,
Hspa1a, Hspa1b, Hspb6, Hspb7, Hspb8, Hspd1, Hsph1, Idh3a, Idh3g, Igtp, Il15, Irx3, Itgb1bp2, Itm2b, Ivd, Kcng2, Lamb2, Laptm4a, Larp4b, Lclat1, Ldb3, Ldha, Ldhb, Lgals1, Limch1,
Lmod2, LOC100505088, Lpin1, Lpl, Lrrc2, Lsm4, Lynx1, Macrod1, Maob, Map1lc3a, Mbnl2, Mdh1, Mdh2, Mid1ip1, Mmadhc, Morf4l1-ps1, Mpc1, Pfn2, Mrpl13, Mrpl16, Mrpl4, Mrpl42, Mrpl45, Mrps34, Mrps28,
Psap, Mtfp1, Mybpc3, Myh6, Myh7, Myl1, Myl12a, Myl7, Mylk4, Myom1, Myot, Myoz2, Nap1l4, Nckap1, Ndrg2, Ndrg4, Ndufa1, Ndufa10, Ndufa13, Ndufa8, Ndufa9, Ndufab1, Ndufb10, Ndufb3, Ndufb5,
Ndufb6, Ndufc1, Ndufc2, Ndufs1, Ndufs2, Ndufs3, Ndufs5, Ndufs7, Ndufs8, Ndufv1, Ndufv2, Ndufv3, Neat1, Nedd4, Nexn, Nfe2l1, Nfyc, Nipsnap2, Nnt, Nppa, Nr4a1, Nrap, Nudt4, Oaz1, Ogdh,
Ogn, Oxct1, Pacsin2, Pam, Park7, Pcca, Pde4dip, Pdhb, Pdlim5, Pebp1, Pfkm, Pgam2, Pgap4, Phkb, Pink1, Pkia, Pkig, Pkm, Plin5, Pln, Plpp3, Polr2k, Popdc2, Ppa2, Ppm1k,
Ppp1r14c, Ppp2ca, Ppp2r1a, Ppp2r3a, Pptc7, Prnp, Prune2, Psma4, Psmb3, Ptgr3, Pttg1, Pxmp2, Tns1, Pygb, Pygm, Qdpr, Rab1b, Rab9, Raph1, Rhoq, Rpl27a, Rpl3, Rpl39-ps1, Rplp2, Rps14,
Rps2, Rps29, Rrad, Ryr2, Sar1b, Saraf, Cd36, Sdha, Sdhaf4, Sdhb, Sdhd, Sem1, Sfr1, Sgcg, Sh3bgr, Slc16a1, Slc25a11, Slc25a20, Slc25a34, Slc2a4, Smim13, Smpx, Sod2, Sorbs1, Srl,
Srsf5, Sspn, Stom, Syngr2, Tacc2, Tcap, Tecr, Tecrl, Tesc, Tgtp1, Tjp1, Tm9sf2, Tmem205, Tmem223, Tmem50b, Tmem70, Tmod1, Tnni3, Tpt1, Trim54, Trim63, Trp53inp2, Tsc22d1, Ttn, Tuba4a,
Tuba8, Txlnb, Txnip, Ubac1, Ubb-ps, Ubc, Uqcr11, Uqcrb, Uqcrc1, Uqcrc2, Usp2, Vcp, Vdac1, Vdac3, Vldlr, Vps28, Wfs1, Yipf7

Down-regulated or lower (232):
1200016E24RIK, 3930401B19Rik, Abracl, Ackr3, Acot13, Actc1, Actg1, Adprhl1, Akt2, Alas2, Anapc13, Ap4s1, Apoe, Aqp1, Asnsd1, Atp2a2, Atp5f1b, Atp5mc1, Atp5mj, AY036118, Bag1, BC023105, BC094435, Bnip3, Bod1,
C1qc, Carnmt1, Ccl6, Ccn2, Ccng1, Cd74, Cebpd, Chchd1, Chpt1, Ciao2a, Cox7a2l, Coxfa4, Cpxm2, Crip1, Csde1, Cyc1, Ddit4, Des, Dhrs7c, Dnajb9, Doc2g, Drap1, Dstn, E430024C06RIK, Eef1b2,
Eif4a1, Entpd4, Ero1a, Errfi1, F13a1, F2r, Faf1, Fau, Frmd5, Ftl1, Ftl2-ps, Gabarap, Ghitm, Ginm1, Gm10268, Gm10269, Gm10709, Gm12191, Gm12481, Gm13363, Gm19579, Gm3150, Gm3916, Gm4076, Gm6402,
Gm8225, Gm8894, Gng11, Gpx1, Gpx3, Gpx4, H2-Aa, H2-Eb1, H2-L, Hacd1, Hint1, Hsp90b1, Hspa5, Hspa8, Ier3, Ifi211, Ifitm2, Ifitm3, Immp1l, Iqschfp, Iscu, Bri3, Ivns1abp, Jak1, Kdg4,
Lamp1, LOC100044627, LOC100048552, Lrtm1, Ly6a, Ly6c1, Lyve1, Lyz1, Lyz2, Manf, Mapkapk2, Mat2b, Mb, Mgp, Mgst3, Mlf1, Mospd1, Mrpl23, Mt1, Mt2, Myl2, Mylk3, Ndufa2, Ndufb7, Nppb,
Optn, Pcp4l1, Pdcd5, Pdk4, Perp, Pfn1, Phyh, Picalm, Pigp, Plac9, Plin3, Ppia, Ppif, Prdx2, Psmc3, Psme1, Ptgds, Rabac1, Rack1, Rbm7, Retreg1, Rgcc, Rgs5, Rhob, Rnaset2a,
Rpl10, Rpl10a, Rpl11, Rpl12, Rpl13, Rpl17-ps10, Rpl18, Rpl21, Rpl22, Rpl27, Rpl31-ps12, Rpl32, Rpl34, Rpl35, Rpl36, Rpl36al, Rpl36a, Rpl38, Rpl3l, Rpl6, Rpl7, Rpl7a, Rpl9, Rplp0, Rplp1, Rps10,
Rps11, Rps15, Rps15a, Rps16-ps2, Rps17, Rps18, Rps18-ps6, Rps19, Rps21, Rps23, Rps24, Rps25, Rps27a, Rps27l, Rps27rt, Rps28, Rps3a1, Rps6-ps2, Rps6-ps4, Rps8, Rps9, Rpsa, S100a1, S1pr1, Sec61g,
Selenok, Selenop, Selenow, Sgk1, Shld1, Slc25a5, Snrnp27, Snrpe, Sord, Sparc, Sqstm1, Srgn, Taf9-ps, Tbcb, Tcim, Timm10, Timp3, Tinagl1, Tle5, Tmem256, Tmsb4x, Tnnc1, Ttll1, Tuba1a, Tuba1b,
Twf2, Txndc17, Ube2d3, Uba52, Ugp2, Ybx3
